Organism: Homo sapiens
Source: CM4AI KOLF21J CRISPRi Gene Perturbation Atlas, Harmonizome

Up-regulated genes (218):
MYOCOS ARHGEF15 TMEM276 CABP4 PODN PCDHB11 SPAG6 SLC38A3 FNDC1 UCN CTAGE9 LRCOL1 ANKRD53 OR2H2 MEIS2 MROH2A TMEM11 LAMB3 UTP3 DUSP8 CETP ISOC2 FAM163A IQCN PCDHGA11
GGT5 NKX6-2 SIX2 ZNF648 GALR3 OR6F1 GUCY1B1 FOXA2 TOPAZ1 SHISA3 DDTL NHEJ1 LSP1 ATP5MC3 TRAM1L1 GBA3 RSPO1 SNRPN POF1B TRIB3 C19orf25 SLC46A2 PHEX NGB PDLIM2
KRT82 PRCD CPA2 DPRX RPS7 NTNG2 MED22 MYF6 ZNF792 NTRK2 GDF6 PFKP SLC26A1 GLYAT MAGED4B CRYGA PTGER1 LORICRIN ADRA2B TFPI SPDEF ING2 ALG2 CHRM1 METTL9
MINDY4B TMPRSS13 GLRA3 RPL23A HMGB4 XKR3 FOLH1 CYP4F12 GUCY2F ADGRD2 AMPD3 GHRHR TBX1 TMOD4 ZBTB49 PNLIPRP2 UGT1A8 IFNE HSPG2 OXER1 ACTN4 CYP26B1 NHLRC1 BAMBI DEFB131B
WDR18 ERICH6 HSD11B1 BIN2 TRHR EXOC3L4 NPHS2 JSRP1 HSP90AA1 COLQ CFAP206 RPL19 VPREB3 COX6A1 PIGC INSM1 RPL35 DNAJC5B GNG12 CHRFAM7A OR10AG1 C1QTNF7 XCL1 IRGM MROH7
NDUFC2 TNFRSF6B CYTH4 LACTB FAM178B CXXC4 PDZD9 OC90 HTR3E CD164L2 HSD17B13 COX8A PTP4A1 CD53 TAS1R1 PIK3CD IGSF23 ADRA2A RND1 GPR83 RBM28 GATA2 SEC61G CEP295NL ERAS
YIPF5 TRIP13 CCL5 TXLNB HTRA3 ATG13 CCDC163 SEL1L2 NXPH4 VXN EOLA1 NPIPB4 OVOL3 FCRLB SPATA31H1 HMGN1 CST1 TPH1 PPP1R7 TRIM7 HRH1 PGLYRP1 C1orf162 C3AR1 PTCRA
C1QTNF1 TIGD6 SYNE3 SLC39A5 MR1 QRFP LRRIQ4 ELOVL3 KLRF1 TTLL13 CTSF PIRT PGP IL1RAPL1 TENT5D LOC112694756 OR52E5 FETUB KCNIP3 DAO LHX2 TEX12 POTEE LRRC71 C2CD4A
PTCD3 SLC45A3 KCNN4 NKD2 PRSS22 CHRNA2 ALAS2 KRIT1 ACTL8 RRH FOXRED1 DCST1 GIPC3 MANSC1 FAIM2 HRAS HMBS LHX6

Silenced gene: RBMX
